Organism: Homo sapiens
Source: Enrichr library LINCS L1000 Chem Pert
Set type: genes differentially expressed after treatment with a drug or compound
Resource: https://clue.io/

Up-regulated or higher (226):
AAGAB AASS ABCD3 ABRAXAS2 ADAM10 ADAM11 ADCY2 ADH5 AKAP8L AKAP9 ALDOB AMT AMZ2 ANKRA2 ANKRD12 APEH APOE ARHGEF3 ARID5A ARRB2 ASRGL1 ATP9A BCL2L14 BDKRB2 BNC2
BSPRY BTBD2 BTD BTN3A3 C11ORF48 C1orf56 C2CD5 C5 C6orf62 CALM3 CANT1 CAPN10 CAPRIN1 CASKIN2 CBLL1 CCL25 CCNA2 CCR3 CD40 CD55 CD81 CDH15 CDH3 CDHR1 CDK16
CENPC CENPI CEP104 CEP170 CEP97 CETN1 CLEC16A CLN3 CLU CNMD CNTN1 COL11A2 COL8A2 COX16 CPA4 CRCP CRTC3 CRY2 CTF1 CYLD CYP2J2 CYP2W1 CYP46A1 DBH DCAF10
DDX18 DERA DICER1 DMAC2 DNAH9 DPM2 DVL1 EDA EDA2R ELAC2 ELF5 EML3 EP300 EPOR ERC2 ERG ERGIC3 ERLIN1 ESD FAM168B FBL FERRY3 FN1 FNBP1 FOXC2
FOXJ2 GAPDH GRID2 H2AC11 HADHA HDGFL3 HFE HLF HNF4G HSD17B11 HSP90B1 HSPH1 IFNGR1 INVS JUN KCNMA1 KLHL21 KXD1 LAMB4 LAP3 LOXL1 LYRM1 MAGEB2 MAIP1 MAP3K7
MELK MIA2 MNAT1 MPIG6B MVB12B MYLK NOP16 NOTCH1 NQO2 NREP NUDT21 OGFOD2 OR10H2 PCDH7 PHGDH PKLR PKP3 PLOD2 PLP1 PLS3 PLSCR2 PLSCR4 PLTP PLVAP PLXDC1
PLXNA1 PLXNB1 PODXL POLG2 POLR1HASP POLR2J POLR3F POP5 POU5F1P4 PPARG PPP1R14B PRX PSMA2 PTK2B PTPN21 RABL6 RBM15B REG1CP RFC2 RFPL2 RFX1 RGS5 RHOA RHOV RIMS2
RITA1 RNASEH2A RNF34 RPL18 RPL31 SASH3 SERPINB13 SERPINB3 SIKE1 SLC22A1 SLC22A5 SLC25A13 SLC27A3 SLC29A1 SLC30A10 SLC35E1 SLC35E2A SLC35F6 SLC38A6 SLC38A7 SLC3A2 SMARCD2 SMC1A SMG7-AS1 SMYD3
SNAPC3 SOD2 SOX11 SPACA9 SPATA2 SPINK2 SPN SPPL2B SQLE SRC SRGN SRPK3 SSTR3 ST18 SUB1 SYNGR3 TADA3 TEX41 TMEM258 TMEM97 TRIM13 UBE3B VWA7 ZC3H7B ZNF586
ZRSR2

Down-regulated or lower (110):
- ACAT2 (acetyl-CoA acetyltransferase 2)
- ACOX1 (acyl-CoA oxidase 1)
- AGPAT1 (1-acylglycerol-3-phosphate O-acyltransferase 1)
- AKAP13 (A-kinase anchoring protein 13)
- ALDH1B1 (aldehyde dehydrogenase 1 family member B1)
- ALDH9A1 (aldehyde dehydrogenase 9 family member A1)
- ALDOA (aldolase, fructose-bisphosphate A)
- AMN (amnion associated transmembrane protein)
- ANAPC5 (anaphase promoting complex subunit 5)
- ANKRD26 (ankyrin repeat domain 26)
- ANO10 (anoctamin 10)
- APBA2 (amyloid beta precursor protein binding family A member 2)
- APMAP (adipocyte plasma membrane associated protein)
- ARHGEF17 (Rho guanine nucleotide exchange factor 17)
- ARL1 (ARF like GTPase 1)
- ARSD (arylsulfatase D)
- ATP2C1 (ATPase secretory pathway Ca2+ transporting 1)
- BNIP3L (BCL2 interacting protein 3 like)
- CALM1 (calmodulin 1)
- CAPRIN2 (caprin family member 2)
- CARD10 (caspase recruitment domain family member 10)
- CBX8 (chromobox 8)
- CCDC30 (coiled-coil domain containing 30)
- CCL18 (C-C motif chemokine ligand 18)
- CCN2 (cellular communication network factor 2)
- CCNC (cyclin C)
- CD24 (CD24 molecule)
- CD63 (CD63 molecule)
- CDC14B (cell division cycle 14B)
- CDH19 (cadherin 19)
- CDKN2D (cyclin dependent kinase inhibitor 2D)
- CHN2 (chimerin 2)
- CLEC1B (C-type lectin domain family 1 member B)
- CLIC4 (CLIC family member 4)
- CLINT1 (clathrin interactor 1)
- COLGALT2 (collagen beta(1-O)galactosyltransferase 2)
- COPB2 (coat protein complex I subunit beta 2)
- COPS7B (COP9 signalosome subunit 7B)
- COPS8 (COP9 signalosome subunit 8)
- CSPG4 (chondroitin sulfate proteoglycan 4)
- CTAG2 (cancer/testis antigen 2)
- CTNNA1 (catenin alpha 1)
- CUL3 (cullin 3)
- CYP11A1 (cytochrome P450 family 11 subfamily A member 1)
- DDR1 (discoidin domain receptor tyrosine kinase 1)
- DDX6 (DEAD-box helicase 6)
- DLEC1 (DLEC1 cilia and flagella associated protein)
- DOC2B (double C2 domain beta)
- DUSP3 (dual specificity phosphatase 3)
- DUSP7 (dual specificity phosphatase 7)
- EED (embryonic ectoderm development)
- EFNA4 (ephrin A4)
- ENPP1 (ectonucleotide pyrophosphatase/phosphodiesterase 1)
- ERBB2 (erb-b2 receptor tyrosine kinase 2)
- EYA2 (EYA transcriptional coactivator and phosphatase 2)
- FAM162A (family with sequence similarity 162 member A)
- FBXO11 (F-box protein 11)
- FERMT2 (FERM domain containing kindlin 2)
- GABRE (gamma-aminobutyric acid type A receptor subunit epsilon)
- GABRQ (gamma-aminobutyric acid type A receptor subunit theta)
- GAL (galanin and GMAP prepropeptide)
- GCAT (glycine C-acetyltransferase)
- GM2A (ganglioside GM2 activator)
- GPR135 (G protein-coupled receptor 135)
- HAND2 (heart and neural crest derivatives expressed 2)
- HLA-DRA (major histocompatibility complex, class II, DR alpha)
- IL16 (interleukin 16)
- IL1R1 (interleukin 1 receptor type 1)
- INO80B (INO80 complex subunit B)
- INPP5B (inositol polyphosphate-5-phosphatase B)
- IRF5 (interferon regulatory factor 5)
- ITCH (itchy E3 ubiquitin protein ligase)
- ITIH4 (inter-alpha-trypsin inhibitor heavy chain 4)
- KAZALD1 (Kazal type serine peptidase inhibitor domain 1)
- KCNJ13 (potassium inwardly rectifying channel subfamily J member 13)
- KCNJ14 (potassium inwardly rectifying channel subfamily J member 14)
- KIR3DL1 (killer cell immunoglobulin like receptor, three Ig domains and long cytoplasmic tail 1)
- KLK13 (kallikrein related peptidase 13)
- LDAH (lipid droplet associated hydrolase)
- LHX1 (LIM homeobox 1)
- LPCAT4 (lysophosphatidylcholine acyltransferase 4)
- LPGAT1 (lysophosphatidylglycerol acyltransferase 1)
- MRPL19 (mitochondrial ribosomal protein L19)
- MTERF3 (mitochondrial transcription termination factor 3)
- NPR1 (natriuretic peptide receptor 1)
- NPY4R (neuropeptide Y receptor Y4)
- NR2E3 (nuclear receptor subfamily 2 group E member 3)
- NRCAM (neuronal cell adhesion molecule)
- NUP188 (nucleoporin 188)
- NUP210 (nucleoporin 210)
- PLCB3 (phospholipase C beta 3)
- PPP1CA (protein phosphatase 1 catalytic subunit alpha)
- PPP2R5D (protein phosphatase 2 regulatory subunit B'delta)
- PRAMEF11 (PRAME family member 11)
- PREPL (prolyl endopeptidase like)
- PTPN21 (protein tyrosine phosphatase non-receptor type 21)
- PVR (PVR cell adhesion molecule)
- REEP5 (receptor accessory protein 5)
- RFX5 (regulatory factor X5)
- RIGI (RNA sensor RIG-I)
- RIPOR1 (RHO family interacting cell polarization regulator 1)
- SMNDC1 (survival motor neuron domain containing 1)
- SPAG7 (sperm associated antigen 7)
- STXBP1 (syntaxin binding protein 1)
- TALDO1 (transaldolase 1)
- TANC2 (tetratricopeptide repeat, ankyrin repeat and coiled-coil containing 2)
- TIMM9 (translocase of inner mitochondrial membrane 9)
- TM4SF1 (transmembrane 4 L six family member 1)
- TOR1AIP1 (torsin 1A interacting protein 1)
- YRDC (yrdC N6-threonylcarbamoyltransferase domain containing)

Gene list: CPC006 VCAP 6H-arachidonyl trifluoro-methyl ketone-80.0
